Set: DD-16-GL76_0.01uM
Species: Homo sapiens
Database: Harmonizome dataset NIBR DRUG-seq U2OS MoA Box Gene Expression Profiles
Description: Dose=0.01uM, Memantine, NMDA Antagonists targeting GRIN2A, GRIN2B (Novartis, 4054)
Link: https://pubchem.ncbi.nlm.nih.gov/compound/4054
Set type: drug perturbation
Association: gene-drug perturbation associations by differential expression of gene following drug perturbation
Measurement: gene expression by RNA-seq

Decreased expression (3):
- DDX46 (DEAD-box helicase 46)
- SPG21 (SPG21 abhydrolase domain containing, maspardin)
- ASS1 (argininosuccinate synthase 1)
